Gandotinib
Homo sapiens, Enrichr library Proteomics Drug Atlas 2023

Set type: proteins whose abundance changes after treatment with a compound
Resource: https://www.nature.com/articles/s41587-022-01539-0

Up-regulated or higher (146):
- DBF4 (DBF4-CDC7 kinase regulatory subunit)
- CLK3 (CDC like kinase 3)
- DNAH1 (dynein axonemal heavy chain 1)
- ANKRD36C (ankyrin repeat domain 36C)
- AMOTL1 (angiomotin like 1)
- SNRNP48 (small nuclear ribonucleoprotein U11/U12 subunit 48)
- DNAJB9 (DnaJ heat shock protein family (Hsp40) member B9)
- CCND3 (cyclin D3)
- ERN1 (endoplasmic reticulum to nucleus signaling 1)
- PSMC1 (proteasome 26S subunit, ATPase 1)
- ARID3B (AT-rich interaction domain 3B)
- CBR1 (carbonyl reductase 1)
- SYTL2 (synaptotagmin like 2)
- SH3YL1 (SH3 and SYLF domain containing 1)
- CAPRIN2 (caprin family member 2)
- BCL6 (BCL6 transcription repressor)
- PTGS1 (prostaglandin-endoperoxide synthase 1)
- CBR3 (carbonyl reductase 3)
- PRG4 (proteoglycan 4)
- CDKN1A (cyclin dependent kinase inhibitor 1A)
- LETMD1 (LETM1 domain containing 1)
- FMNL1 (formin like 1)
- KIF21B (kinesin family member 21B)
- IGFN1 (immunoglobulin like and fibronectin type III domain containing 1)
- PDGFRL (platelet derived growth factor receptor like)
- TROAP (trophinin associated protein)
- CHRNA5 (cholinergic receptor nicotinic alpha 5 subunit)
- PIGQ (phosphatidylinositol glycan anchor biosynthesis class Q)
- LRFN4 (leucine rich repeat and fibronectin type III domain containing 4)
- KMT5A (lysine methyltransferase 5A)
- FOXC1 (forkhead box C1)
- VTN (vitronectin)
- PLK1 (polo like kinase 1)
- JAG1 (jagged canonical Notch ligand 1)
- FGB (fibrinogen beta chain)
- ABHD5 (abhydrolase domain containing 5, lysophosphatidic acid acyltransferase)
- CYP1A1 (cytochrome P450 family 1 subfamily A member 1)
- TVP23C (trans-golgi network vesicle protein 23 homolog C)
- ASB7 (ankyrin repeat and SOCS box containing 7)
- TP53 (tumor protein p53)
- ZNF114 (zinc finger protein 114)
- ISG15 (ISG15 ubiquitin like modifier)
- MYO10 (myosin X)
- ZNF302 (zinc finger protein 302)
- TAF1C (TATA-box binding protein associated factor, RNA polymerase I subunit C)
- POLH (DNA polymerase eta)
- HACE1 (HECT domain and ankyrin repeat containing E3 ubiquitin protein ligase 1)
- ZNF503 (zinc finger protein 503)
- COQ4 (coenzyme Q4)
- HSPA8 (heat shock protein family A (Hsp70) member 8)
- RMI2 (RecQ mediated genome instability 2)
- TMC6 (transmembrane channel like 6)
- ARHGEF37 (Rho guanine nucleotide exchange factor 37)
- TNKS2 (tankyrase 2)
- TIMP3 (TIMP metallopeptidase inhibitor 3)
- TTC14 (tetratricopeptide repeat domain 14)
- RASSF5 (Ras association domain family member 5)
- PDLIM3 (PDZ and LIM domain 3)
- ORC1 (origin recognition complex subunit 1)
- ALKBH5 (alkB homolog 5, RNA demethylase)
- CTDNEP1 (CTD nuclear envelope phosphatase 1)
- DOCK10 (dedicator of cytokinesis 10)
- CCNB1 (cyclin B1)
- ZNF700 (zinc finger protein 700)
- BIRC5 (baculoviral IAP repeat containing 5)
- F2 (coagulation factor II, thrombin)
- SHCBP1 (SHC binding and spindle associated 1)
- MARCKSL1 (MARCKS like 1)
- SIVA1 (SIVA1 apoptosis inducing factor)
- CREB3L2 (cAMP responsive element binding protein 3 like 2)
- LAMB1 (laminin subunit beta 1)
- AREG (amphiregulin)
- CCNQ (cyclin Q)
- RMDN2 (regulator of microtubule dynamics 2)
- TMEM41A (transmembrane protein 41A)
- KIF20A (kinesin family member 20A)
- TFCP2L1 (transcription factor CP2 like 1)
- MT1F (metallothionein 1F)
- FAM133A (family with sequence similarity 133 member A)
- BPTF (bromodomain PHD finger transcription factor)
- AMOT (angiomotin)
- DHDDS (dehydrodolichyl diphosphate synthase subunit)
- VDR (vitamin D receptor)
- CDC37 (cell division cycle 37, HSP90 cochaperone)
- SEC61A2 (SEC61 translocon subunit alpha 2)
- ELL3 (elongation factor for RNA polymerase II 3)
- ARG2 (arginase 2)
- KIAA1210 (KIAA1210)
- AXIN2 (axin 2)
- PPP1R15A (protein phosphatase 1 regulatory subunit 15A)
- AURKB (aurora kinase B)
- SH3TC2 (SH3 domain and tetratricopeptide repeats 2)
- ARL4A (ARF like GTPase 4A)
- CCNL2 (cyclin L2)
- GATA2 (GATA binding protein 2)
- TMUB1 (transmembrane and ubiquitin like domain containing 1)
- NLRP1 (NLR family pyrin domain containing 1)
- RNASE4 (ribonuclease A family member 4)
- HMOX1 (heme oxygenase 1)
- NRXN3 (neurexin 3)
- HINFP (histone H4 transcription factor)
- TIPIN (TIMELESS interacting protein)
- DOCK4 (dedicator of cytokinesis 4)
- GDF15 (growth differentiation factor 15)
- IQCB1 (IQ motif containing B1)
- RNF115 (ring finger protein 115)
- CLN3 (CLN3 lysosomal/endosomal transmembrane protein, battenin)
- GMDS (GDP-mannose 4,6-dehydratase)
- AURKA (aurora kinase A)
- GREB1 (growth regulating estrogen receptor binding 1)
- SBSN (suprabasin)
- BTBD3 (BTB domain containing 3)
- ABHD2 (abhydrolase domain containing 2, acylglycerol lipase)
- TDG (thymine DNA glycosylase)
- SLC30A1 (solute carrier family 30 member 1)
- INHBA (inhibin subunit beta A)
- AZGP1 (alpha-2-glycoprotein 1, zinc-binding)
- SMTN (smoothelin)
- ZNF449 (zinc finger protein 449)
- NR4A1 (nuclear receptor subfamily 4 group A member 1)
- FN1 (fibronectin 1)
- HAL (histidine ammonia-lyase)
- F5 (coagulation factor V)
- C1QTNF3 (C1q and TNF related 3)
- SEC24D (SEC24 homolog D, COPII component)
- LIX1L (limb and CNS expressed 1 like)
- SEC61A1 (SEC61 translocon subunit alpha 1)
- LMO7 (LIM domain 7)
- LRP1 (LDL receptor related protein 1)
- MAGEA2 (MAGE family member A2)
- ITPRIP (inositol 1,4,5-trisphosphate receptor interacting protein)
- COL14A1 (collagen type XIV alpha 1 chain)
- PLIN2 (perilipin 2)
- DCUN1D3 (defective in cullin neddylation 1 domain containing 3)
- MAST2 (microtubule associated serine/threonine kinase 2)
- MAST1 (microtubule associated serine/threonine kinase 1)
- PTPRB (protein tyrosine phosphatase receptor type B)
- TRHDE (thyrotropin releasing hormone degrading enzyme)
- TGFB1 (transforming growth factor beta 1)
- MSX1 (msh homeobox 1)
- LIME1 (Lck interacting transmembrane adaptor 1)
- TENT5A (terminal nucleotidyltransferase 5A)
- NUSAP1 (nucleolar and spindle associated protein 1)
- TBX3 (T-box transcription factor 3)
- HBA1 (hemoglobin subunit alpha 1)
- SGO2 (shugoshin 2)

Down-regulated or lower (144):
- FAU (FAU ubiquitin like and ribosomal protein S30 fusion)
- F8A1 (coagulation factor VIII associated 1)
- MISP (mitotic spindle positioning)
- CRIPT (CXXC repeat containing interactor of PDZ3 domain)
- PTPRU (protein tyrosine phosphatase receptor type U)
- ITGB8 (integrin subunit beta 8)
- ZNF337 (zinc finger protein 337)
- CD59 (CD59 molecule (CD59 blood group))
- CPA4 (carboxypeptidase A4)
- ZBTB4 (zinc finger and BTB domain containing 4)
- BBX (BBX high mobility group box domain containing)
- ATG10 (autophagy related 10)
- RPS26 (ribosomal protein S26)
- SORL1 (sortilin related receptor 1)
- SYDE1 (synapse defective Rho GTPase activating protein 1)
- HELQ (helicase, POLQ like)
- WBP2 (WW domain binding protein 2)
- SERPINE1 (serpin family E member 1)
- MT2A (metallothionein 2A)
- BSDC1 (BSD domain containing 1)
- ADGRF1 (adhesion G protein-coupled receptor F1)
- PCDH1 (protocadherin 1)
- UHRF1 (ubiquitin like with PHD and ring finger domains 1)
- TYRO3 (TYRO3 protein tyrosine kinase)
- CDK14 (cyclin dependent kinase 14)
- SMAD3 (SMAD family member 3)
- MAFF (MAF bZIP transcription factor F)
- DENND2D (DENN domain containing 2D)
- RPS23 (ribosomal protein S23)
- PBXIP1 (PBX homeobox interacting protein 1)
- ALDH3B1 (aldehyde dehydrogenase 3 family member B1)
- CCDC9B (coiled-coil domain containing 9B)
- H3C1 (H3 clustered histone 1)
- WNT16 (Wnt family member 16)
- TDRKH (tudor and KH domain containing)
- SAXO6 (stabilizer of axonemal microtubules 6)
- PIM1 (Pim-1 proto-oncogene, serine/threonine kinase)
- BCAM (basal cell adhesion molecule (Lutheran blood group))
- FADS1 (fatty acid desaturase 1)
- ZFHX2 (zinc finger homeobox 2)
- ARHGEF17 (Rho guanine nucleotide exchange factor 17)
- CR2 (complement C3d receptor 2)
- SZT2 (SZT2 subunit of KICSTOR complex)
- ZFP90 (ZFP90 zinc finger protein)
- ZMYND19 (zinc finger MYND-type containing 19)
- FAM171B (family with sequence similarity 171 member B)
- ELFN1 (extracellular leucine rich repeat and fibronectin type III domain containing 1)
- CALM2 (calmodulin 2)
- CBX7 (chromobox 7)
- SLC38A2 (solute carrier family 38 member 2)
- MAP2K5 (mitogen-activated protein kinase kinase 5)
- RTN4R (reticulon 4 receptor)
- TPM2 (tropomyosin 2)
- CENPK (centromere protein K)
- E2F8 (E2F transcription factor 8)
- CD109 (CD109 molecule)
- HNRNPU (heterogeneous nuclear ribonucleoprotein U)
- PLAU (plasminogen activator, urokinase)
- MID1IP1 (MID1 interacting protein 1)
- SEC14L1 (SEC14 like lipid binding 1)
- DMWD (DM1 locus, WD repeat containing)
- SUSD2 (sushi domain containing 2)
- CBX6 (chromobox 6)
- CTNNAL1 (catenin alpha like 1)
- RPL37 (ribosomal protein L37)
- DNAL4 (dynein axonemal light chain 4)
- IQGAP3 (IQ motif containing GTPase activating protein 3)
- CXCL16 (C-X-C motif chemokine ligand 16)
- RND3 (Rho family GTPase 3)
- SP4 (Sp4 transcription factor)
- GRB7 (growth factor receptor bound protein 7)
- H1-2 (H1.2 linker histone, cluster member)
- AFAP1L1 (actin filament associated protein 1 like 1)
- DKK1 (dickkopf Wnt signaling pathway inhibitor 1)
- ODC1 (ornithine decarboxylase 1)
- COQ8A (coenzyme Q8A)
- GAS6 (growth arrest specific 6)
- BRWD3 (bromodomain and WD repeat domain containing 3)
- ERMARD (ER membrane associated RNA degradation)
- CEP68 (centrosomal protein 68)
- ELFN2 (extracellular leucine rich repeat and fibronectin type III domain containing 2)
- DTX3L (deltex E3 ubiquitin ligase 3L)
- ARHGAP29 (Rho GTPase activating protein 29)
- ESCO2 (establishment of sister chromatid cohesion N-acetyltransferase 2)
- ERRFI1 (ERBB receptor feedback inhibitor 1)
- CHRD (chordin)
- GPC1 (glypican 1)
- PAIP2 (poly(A) binding protein interacting protein 2)
- ZC3H10 (zinc finger CCCH-type containing 10)
- KLHDC2 (kelch domain containing 2)
- GRAMD2A (GRAM domain containing 2A)
- F3 (coagulation factor III, tissue factor)
- DPYD (dihydropyrimidine dehydrogenase)
- ZNF395 (zinc finger protein 395)
- MTUS1 (microtubule associated scaffold protein 1)
- VSIR (V-set immunoregulatory receptor)
- NBR1 (NBR1 autophagy cargo receptor)
- AXL (AXL receptor tyrosine kinase)
- RPLP1 (ribosomal protein lateral stalk subunit P1)
- SUN2 (Sad1 and UNC84 domain containing 2)
- KCNK5 (potassium two pore domain channel subfamily K member 5)
- AKNA (AT-hook transcription factor)
- TRNP1 (TMF1 regulated nuclear protein 1)
- PRSS8 (serine protease 8)
- NR1D1 (nuclear receptor subfamily 1 group D member 1)
- SDC4 (syndecan 4)
- CALCOCO1 (calcium binding and coiled-coil domain 1)
- AKAP12 (A-kinase anchoring protein 12)
- LTBP3 (latent transforming growth factor beta binding protein 3)
- TK1 (thymidine kinase 1)
- MEGF8 (multiple EGF like domains 8)
- PAH (phenylalanine hydroxylase)
- CCNDBP1 (cyclin D1 binding protein 1)
- ZNF740 (zinc finger protein 740)
- LRP10 (LDL receptor related protein 10)
- TNFRSF6B (TNF receptor superfamily member 6b)
- ADGRA3 (adhesion G protein-coupled receptor A3)
- RGN (regucalcin)
- TNFAIP1 (TNF alpha induced protein 1)
- CNTLN (centlein)
- PCLO (piccolo presynaptic cytomatrix protein)
- NOTCH3 (notch receptor 3)
- HELLS (helicase, lymphoid specific)
- DDX60L (DExD/H-box 60 like)
- REX1BD (required for excision 1-B domain containing)
- GABPB2 (GA binding protein transcription factor subunit beta 2)
- ZNF185 (zinc finger protein 185 with LIM domain)
- CRIM1 (cysteine rich transmembrane BMP regulator 1)
- CD151 (CD151 molecule (Raph blood group))
- YAP1 (Yes1 associated transcriptional regulator)
- FZD1 (frizzled class receptor 1)
- SPSB3 (splA/ryanodine receptor domain and SOCS box containing 3)
- HLA-F (major histocompatibility complex, class I, F)
- RHOBTB3 (Rho related BTB domain containing 3)
- AMOTL2 (angiomotin like 2)
- ACE (angiotensin I converting enzyme)
- CHAC1 (ChaC glutathione specific gamma-glutamylcyclotransferase 1)
- SYTL3 (synaptotagmin like 3)
- BTBD2 (BTB domain containing 2)
- MUTYH (mutY DNA glycosylase)
- ADGRG6 (adhesion G protein-coupled receptor G6)
- NFIB (nuclear factor I B)
- TYSND1 (trypsin like peroxisomal matrix peptidase 1)
- STOML1 (stomatin like 1)
